Organism: Homo sapiens
Source: Enrichr library LINCS L1000 Chem Pert
Set type: genes differentially expressed after treatment with a drug or compound
Resource: https://clue.io/

Up-regulated or higher (105):
PRNP ID4 CDKN2D GRM5 GPR107 ABCD3 PPP2R5C NUDT7 PTPRF TAF6 LILRA6 BBX NRTN UBQLN2 CEP85 MPP3 CHD8 IQCH NUSAP1 NPAS2 CYP51A1 HCG4B SMYD3 HNRNPL DSG2
CDH4 ZNF91 KLHL20 DPT PWP1 PRCP CA4 OGG1 BTD EXOG CPSF6 CTDSPL PPP1CA PPFIBP2 CACNG5 HNF4G PHKB ARHGAP33 HDAC6 NRSN2 EGFR ZFAND5 ECH1 KLK8 ANKRD10
CDC5L SYK ITGA2B SLC5A6 KIF20A NOS3 BRWD1 AKR1B1 HCK NPTN MBNL1 CA14 BCLAF1 CLDN7 AURKA PIK3R4 ARHGAP28 AMDHD2 EVL NABP1 SPR PPID PPIL2 REG1CP HNRNPA3
GCFC2 ARHGAP35 CACNG4 EN1 HNF4A UTP14A ACVRL1 BNIP3 ACSBG1 ATP11A HOMER2 ANGPTL2 TRIM13 C11orf71 SH3BP5 ACOX1 CCR1 CEP72 CLTB RGL2 MYOZ2 PLEKHM1 JPT2 G6PC2 CCDC59
CD44 DDX31 PKP3 CALD1 CASP10

Down-regulated or lower (117):
- HEG1 (heart development protein with EGF like domains 1)
- CD86 (CD86 molecule)
- B3GALT1 (beta-1,3-galactosyltransferase 1)
- ABCG1 (ATP binding cassette subfamily G member 1)
- FLAD1 (flavin adenine dinucleotide synthetase 1)
- CENPC (centromere protein C)
- AURKA (aurora kinase A)
- AVEN (apoptosis and caspase activation inhibitor)
- CNOT3 (CCR4-NOT transcription complex subunit 3)
- IL1B (interleukin 1 beta)
- BID (BH3 interacting domain death agonist)
- DENND3 (DENN domain containing 3)
- ATP6V1D (ATPase H+ transporting V1 subunit D)
- FAM174B (family with sequence similarity 174 member B)
- CORO1A (coronin 1A)
- CDT1 (chromatin licensing and DNA replication factor 1)
- OAS1 (2'-5'-oligoadenylate synthetase 1)
- ATP5PF (ATP synthase peripheral stalk subunit F6)
- ALDH9A1 (aldehyde dehydrogenase 9 family member A1)
- DST (dystonin)
- THBS2 (thrombospondin 2)
- HOXA11 (homeobox A11)
- STAT5B (signal transducer and activator of transcription 5B)
- GRB14 (growth factor receptor bound protein 14)
- MAP4K4 (mitogen-activated protein kinase kinase kinase kinase 4)
- CLEC1B (C-type lectin domain family 1 member B)
- AOX1 (aldehyde oxidase 1)
- CALM1 (calmodulin 1)
- AHNAK (AHNAK nucleoprotein)
- SINHCAF (SIN3-HDAC complex associated factor)
- ACTN4 (actinin alpha 4)
- BBS4 (Bardet-Biedl syndrome 4)
- DOCK6 (dedicator of cytokinesis 6)
- PRDX6 (peroxiredoxin 6)
- DICER1 (dicer 1, ribonuclease III)
- FLT1 (fms related receptor tyrosine kinase 1)
- TMCO1 (transmembrane and coiled-coil domains 1)
- TMEM230 (transmembrane protein 230)
- HFE (homeostatic iron regulator)
- RITA1 (RBPJ interacting and tubulin associated 1)
- CDH15 (cadherin 15)
- ITSN2 (intersectin 2)
- WSB2 (WD repeat and SOCS box containing 2)
- DNAI2 (dynein axonemal intermediate chain 2)
- AMZ2 (archaelysin family metallopeptidase 2)
- EP300 (EP300 lysine acetyltransferase)
- CLN3 (CLN3 lysosomal/endosomal transmembrane protein, battenin)
- COASY (Coenzyme A synthase)
- ASPN (asporin)
- MEAK7 (MTOR associated protein MEAK7)
- WNT7A (Wnt family member 7A)
- BHLHE40 (basic helix-loop-helix family member e40)
- PIK3R4 (phosphoinositide-3-kinase regulatory subunit 4)
- COIL (coilin)
- AMIGO2 (adhesion molecule with Ig like domain 2)
- CDC40 (cell division cycle 40)
- EML3 (EMAP like 3)
- RAB11B (RAB11B, member RAS oncogene family)
- ERAL1 (Era like 12S mitochondrial rRNA chaperone 1)
- MELK (maternal embryonic leucine zipper kinase)
- FAM135A (family with sequence similarity 135 member A)
- FGF18 (fibroblast growth factor 18)
- EHMT1 (euchromatic histone lysine methyltransferase 1)
- GAPDH (glyceraldehyde-3-phosphate dehydrogenase)
- USP14 (ubiquitin specific peptidase 14)
- APC2 (APC regulator of Wnt signaling pathway 2)
- IGHM (immunoglobulin heavy constant mu)
- CMKLR1 (chemerin chemokine-like receptor 1)
- ELK4 (ETS transcription factor ELK4)
- CHD3 (chromodomain helicase DNA binding protein 3)
- ZNF586 (zinc finger protein 586)
- ANKRD12 (ankyrin repeat domain 12)
- NPRL2 (NPR2 like, GATOR1 complex subunit)
- ATF4 (activating transcription factor 4)
- JUN (Jun proto-oncogene, AP-1 transcription factor subunit)
- KLK10 (kallikrein related peptidase 10)
- CCDC144A (coiled-coil domain containing 144A)
- CD8A (CD8 subunit alpha)
- NREP (neuronal regeneration related protein)
- BSPRY (B-box and SPRY domain containing)
- RPL18 (ribosomal protein L18)
- ACTL7A (actin like 7A)
- ATP6V1C1 (ATPase H+ transporting V1 subunit C1)
- BNC2 (basonuclin zinc finger protein 2)
- PLS1 (plastin 1)
- DSP (desmoplakin)
- GYPB (glycophorin B (MNS blood group))
- DNAH17 (dynein axonemal heavy chain 17)
- EPS8L2 (EPS8 signaling adaptor L2)
- CAT (catalase)
- CCL5 (C-C motif chemokine ligand 5)
- TAT (tyrosine aminotransferase)
- CABIN1 (calcineurin binding protein 1)
- PKLR (pyruvate kinase L/R)
- FAM163A (family with sequence similarity 163 member A)
- JADE2 (jade family PHD finger 2)
- LBR (lamin B receptor)
- DNASE1L1 (deoxyribonuclease 1 like 1)
- ALDOA (aldolase, fructose-bisphosphate A)
- STX4 (syntaxin 4)
- PTK2B (protein tyrosine kinase 2 beta)
- SKIC2 (SKI2 subunit of superkiller complex)
- CASKIN2 (CASK interacting protein 2)
- TSPAN3 (tetraspanin 3)
- CLUL1 (clusterin like 1)
- HAND2 (heart and neural crest derivatives expressed 2)
- COPB2 (coat protein complex I subunit beta 2)
- HLA-DPA1 (major histocompatibility complex, class II, DP alpha 1)
- PRR5 (proline rich 5)
- TMEM109 (transmembrane protein 109)
- HGFAC (HGF activator)
- AKAP13 (A-kinase anchoring protein 13)
- CLEC4E (C-type lectin domain family 4 member E)
- MISP (mitotic spindle positioning)
- CPA4 (carboxypeptidase A4)
- CD81 (CD81 molecule)
- DNAH3 (dynein axonemal heavy chain 3)

Gene list: CPC015 A549 24H-ouabain-10.0
